Organism: Rattus norvegicus
Source: Enrichr library DrugMatrix
Set type: genes differentially expressed in rat or human cells and tissues after a compound
Resource: https://ntp.niehs.nih.gov/drugmatrix/

Up-regulated or higher (337):
Calml4, Atp5mc1, Tceal8, Glul, Gsta3, Sptlc1, Atp5f1c, Zfand6, Mrpl16, Gpx3, Commd6, Anapc11, Ahcy, Park7, Wdr1, Acat1, Timm10b, Gstp1, Rreb1, Mgat4b, B3galnt1, Ndufb10, Mrps30, Chchd3, Cox5a,
Rpl35a, Tcp1, Son, Ndufs2, Rbm8a, Rpl39, Tmem126a, Selenoh, Rps8, Psmb7, As3mt, Nubp1, Slc9a3, Rpl32, Spp1, Ctnnbl1, Amfr, Rps5, Fam120a, Sult1c2a, Erlin1, Dph3, Hexa, Prodh2, Pex5,
Cops4, Ciao2a, Ddc, Med21, Xylb, Gpm6a, Fmc1, Enpep, Rhog, Hdip1, Ivd, Ubl3, Mrpl27, LOC690109, Cubn, Lmbrd1, Bex3, Tmem150a, S100a16, Hnrnpm, Clta, Churc1, Purb, Txndc12, Fahd2a,
Uqcrc2, LOC494529, Atp5mf, Ywhae, Adi1, Lrp2, Apcs, Nit2, Ibsp, Ybx1, Anxa1, Lactb2, Tm9sf2, Ncbp1, Sephs2, Tmed2, Cryz, Rps19, Ehd1, Bsg, Nptn, Nnt, Ephx2, Lsm5, Ilk,
Kdelr2, Clk4, Luc7l2, Nme2, Gnmt, Kmo, Selenof, Eif4e, Tollip, Acy1, Atp6v1f, Ndufb11, Trpm7, Nfe2l2, Rbm39, Samm50, Rps7-ps20, Usp33, Ndufv2, Arl6ip5, Fibp, Ikzf5, Psma6, Calm2, Plbd2,
Zfp638, Crym, Nedd8, Sod1, Mrpl18, Tagln, Acyp1, Actr10, Tfam, Ndufs6, Rnaset2, Hif1a, Rps6, Plrg1, Rnf128, Ndufaf3, Wdr13, Cdc50a, Vmp1, Arl8a, Pdcd6ip, H2az2, Dcxr, Vdac2, Flna,
Psmb3, Mtx2, Rpl29, Eef1b2, Ltap1, Sostdc1, Sesn1, Ehhadh, Eif2b4, Mpc1, Hspe1, G6pc1, Btf3, Yrdc, Ptcd3, Ip6k1, Pfdn5, Atp6v0b, Msrb1, Lamtor2, Ptpn21, Tspan12, Sik1, Atp6v0e2, Stmn1,
Psma5, Mrps33, Pdcd6, Isyna1, Apoe, Atp5f1a, Washc3, Immt, Spp2, Calb1, Hspa4, Gsta2, Tgoln2, Gclm, Sult1a1, Rsl1d1, H1f0, Pdcd2, Igfbp5, Mrpl53, L3hypdh, Pc, Cryab, Clns1a, Btg2,
Rps17, Vim, Urod, Snrpel1, Rbp1, Polr2f, Prph, Bola1, Psph, Pitrm1, Tmem14c, Pacc1, Timm10, Uqcrh, Arl2bp, Ankrd13c, Rbis, Rps10, Dpp7, Rpl13a, Itm2c, Use1, Atg12, Brk1, Ran,
Glrx3, Eif5, Jun, Asb8, Ppp2cb, Cox7b, Rexo2, Rps20, Echdc2, Tmem208, Slc15a1, Rida, Defb1, Sar1b, Dnajc15, Ndufb8, Brox, Uba2, Map4k3, Hspa5, Tmem183a, Zc3h15-ps3, Mcrip2, Rtcb, Tmem256,
Rpl23, Pop5, Ipo7, Rmi1, Ndufb5, Rraga, Ndufa3, Ldhb, Epcam, Hspa8, Fbxw5, Mrps23, Mrpl41, Cox7a2l, Sub1, Cope, Psma2, Cct2, Gbe1, Me1, Tbca, Mtarc2, Txn1, Mgp, Depp1,
Mrpl28, Ndufb7, Cops2, Rps3a, Itpa, Cnn3, Mgst1, Pitpnb, Ifrd1, Tmed7, Timm8a1, Egf, Xpo7, Polr2g, Pts, Ugp2, Etfb, Tmem11, Tmem9b, Bri3, Os9, Hmgb1, Lypla1, Npm1, Cstb,
Mdh2, Nop10, Tob2, Chpt1, Irak1, Pmpca, Cmbl, Rab24, Uqcc2, Rbbp7, Trim28, Khdc4, Umod, Cebpd, Lyz2, Ggh, Rpsa, Pgcka1, Tmem223, Ldhal1, Krcc1, Stt3b, C18h18orf32, Nrep, RGD1564906,
Pip4p2, Hsd17b10, Mrps35, Cltrn, Ankrd10, Dnpep, Cr1l, RGD1565157, Cxcl12, Babam2, Ccl2, Fxyd2

Down-regulated or lower (263):
Stat3, Cdk19, Abhd14b, Pnpla2, Memo1, Nipsnap1, Ndrg1, Ugdh, Hoga1, Csde1, Sumo3, Chordc1, Cd63, Anapc5, Folr1, Adora3, Hsbp1, Mrps5, Fbxw11, Lamp2, Nr1h3, Mrps18a, Eif4g2, Rhot1, Tpt1,
Slc7a7, Pgrmc1, Ces1c, Tmlhe, Akr1a1, Slc22a2, Sdhb, Bcr, Lrpap1, Dennd5a, Map2k1, Ndufs7, Lypla2, Rps15, Aldh3a2, Slc38a2, Anpep, Sec11a, Igsf11, Iah1, Bkgd, Id3, Ak3, Nr1h4, Tpm4,
Mrfap1, Cpq, Fmo1, Cfl1, Uhrf2, Cdh1, Vapb, Slc6a18, Tff3, Hnrnpa1, Slc6a13, Atp1b3, Eps8, Acaa2, Cycs, Cisd1, Maf1, Ptpro, Rbpms2, Txnip, Mrps12, Echs1, Acox1, Dgkg, Brd2,
Dab2ip, Hcfc1r1, Slc22a12, Slc25a10, Chd4, Slco1a1, Rnf10, Atp5mc2, Snx3, Kcna2, Plekha1, Cela1, Tmem50b, Tst, Ppp1cc, Cyb5a, Osgin1, Ivns1abp, Timm17a, Pbld1, Ppp2r1b, Slc22a5, Ltbp4, Nherf1, Cxxc5,
Idh3g, Gldc, Lamp1, Wls, Glmp, Laptm4b, Kiaa1191, Psma1, Abcb10, Glod5, Stmp1, Sod2, Prpsap2, Rnf5, Tmem127, Dao, Mrps24, P4hb, Arf4, Popdc2, Psmb4, Ctdsp1, Thada, Hacl1, Sparc,
Cpt1a, Herpud1, Hmga2, RGD1561181, Selenop, Nlgn2, Canx, Plac8, Pdcd7, Khk, Dst, Ciapin1, Oxa1l, Agxt2, Glyatl2, Top1, Lamtor1, Atp6v1a, Cib1, Mbd3, Hnmt, RT1-Da, Sypl1, Acsm2, Maf,
Nit1, Trappc1, Atp6v1c2, Cth, Snw1, Mgat3, Rab29, Atp6v1c1, Tomm22, Eps8l2, Gnb1, Ezh1, Prkar2a, Copz1, Ethe1, Slc4a4, Psmd3, Slc50a1, C20h6orf136, Calm3, C1qbp, Gstt3, Sf3b2, Pkig, Fbxo22,
Mrps7, Ddx27, Slc17a5, Rab11b, Comt, Pecr, Dio1, Mtch2, Copb2, Banf1, Gclc, Tubb4b, Ubqln1, Map3k12, Rassf5, Sptbn1, Taldo1, Gadd45a, Rmnd5a, Slc27a2, Gatm, Pah, Cndp1, Phb2, Rpl6,
Rnasek, Stard7, LOC103690178, Hao2, Slc3a1, Bzw1, Prss8, Rpl10a, Coprs, Dlat, Pxmp4, Coa5, Cmpk1, Wbp2, Plekhb2, Slc25a3, Etf1, Nat8f3, Nedd4, Akr7a3, Sert1, Slc5a1, Grn, Atp5f1d, Pck1,
Atp1b1, Srsf5, Usp5, Usp8, Nptxr, Pyroxd2, Pttg1ip, Marchf6, Ccdc47, Zeb1, Tns1, Dusp7, Zbtb7a, Acaa1b, Haao, Uso1, Atad1, Hadh, Slc7a9, Clp1, Manba, Ddx6, Rps11, Ppp2ca, Pabir1,
Ammecr1l, C17h6orf62-ps1, C13h1orf115, Cd74, Atp6ap2, Hipk1, Pllp, Ube2b, Scnm1, Gdi2, Pgam1, Dmgdh, Smad5

Set: Eucalyptol-930 mg/kg in Corn Oil-Rat-Kidney-5d
